Genes Down-Regulated In Mouse Granule Cells Vs Basket Cells GSE101914
Homo sapiens, Enrichr library HDSigDB Human 2021

Study: GSE101914
Set type: gene signatures collected for Huntington's disease research
Resource: https://www.hdinhd.org/

Genes (706):
TRAF4, LRRN2, ADAMTS2, NTRK2, TOM1L1, GPR146, RAD18, PTDSS2, SPN, GUSB, TM7SF2, SCNM1, IZUMO4, LYRM9, SETD1A, CORO1B, TMED10, NALCN, PCID2, PRR27, ASIC1, SH3GL1, RHOBTB1, RANBP10, NBR1,
PLVAP, HNRNPU, USP15, GPR162, TICAM1, CBFA2T2, SMPD4, ADARB1, SHFL, TARBP2, CSF2RA, SBNO2, ARSA, SCRT1, ST6GALNAC4, LPIN1, HPCAL4, RHOF, WRAP73, ANAPC2, ZNF451, UCP2, MTHFR, LENG1, NACC2,
PHETA1, MAPK8IP3, AR, TP53INP2, PCSK6, SNX21, OGDHL, PPP1R3D, ZNF629, ATF7, ATCAY, SPATA2L, STUB1, SHANK2, MAPRE1, HINFP, ADAMTS15, UBXN11, TAF6L, NLGN2, PTOV1, DRC5, UBALD1, MALAT1, EPPK1,
DAP3, SYVN1, HRNR, AP3D1, BAIAP2, TOB1, HNRNPM, FOXRED2, IFT27, TRIB2, MDM4, CLSTN3, G3BP1, TRPC7, H3-3A, PEG3, MFSD12, CCDC166, TRPM1, P4HTM, CCDC97, CEBPB, EHMT1, ANKS1A, ABAT,
PPIA, ARL4C, LUZP1, OXTR, UPF1, DDX11, CLEC11A, XRCC6, KLHDC8A, DTX1, ZNF354B, H4C1, CABP1, MPRIP, FSCN1, GRIN2A, NEAT1, PHF23, TIMM13, CCDC63, XPO7, TXNDC11, ANK3, UGT2B4, ENSA,
PHYHIP, PSPH, NR1D1, ACKR4, MIR124-1HG, ZFP36, RNF157, NAA50, DRD4, NDUFS3, GIMAP5, RBM4, SLC25A25, GAS2L1, BMP2K, ASPHD2, RBM25, SIPA1L3, SSU72, ZNF775, FGF14, PCYT2, SH3BP5L, CBX5, GAREM2,
LMTK3, BSCL2, MAP2K2, SEPTIN9, PDXK, FAM171A2, ZNF136, AMY1A, RMRP, SUSD6, DMTN, AGPAT3, SYNE1, H4C15, CANT1, PRDX2, PALM, TBCB, RBM4B, IL17RA, COL8A2, MBD6, USP36, CHAF1A, MFSD11,
ANKRD24, TP53RK, ACSS2, GRIN3A, CAMK2N1, ARMC6, IKZF4, GPN3, FEM1A, UGT2B7, SPATA33, GAA, SLC25A35, COLGALT1, ARFGAP2, ANKRD52, SLC12A5, GCN1, PDE7B, CELF3, THAP12, KIRREL3, ERN1, H4C11, B4GALT5,
CASKIN1, RPL18, IBA57, RHBDD3, TRIM39, MAPT, FBXL19, MED13L, ARHGAP35, PRDX5, SLC25A19, BOLA3, TENT5C, GPSM1, DEDD2, ALPK2, AMY1C, ING4, B3GALT6, HOMER3, TRRAP, ZSWIM4, FBXL18, LINGO3, KIF5A,
TRMT2A, SRGAP3, GSTA2, PIN1, PRR3, SPHK1, SLC35E4, IFFO1, ANKRD34A, DUSP15, RNF227, DGAT1, RASA4, EPHA8, ATXN2, GLIS2, GAD1, ACBD4, EEF1A2, EPS8L1, TFAP2B, CHD2, PLEC, GLYR1, PCDHGC4,
MAFG, TRIM26, NOS1, NCKAP5, ABCA1, NOVA2, CS, SPHK2, SPIB, KCNG4, PANX1, INPP5E, INAFM1, ZNF333, MOGS, ZNF444, ARMC5, CDC25A, BICRA, PLA2G7, NCOA5, CAMTA2, THRA, SAMM50, ITFG2,
LSM11, SNU13, NECTIN4, MLF2, HEY2, QARS1, CRAT, PPP1R12B, LRTM2, RET, CALR, EML5, AMY2B, EIF1, MACF1, LIPE, VDAC3, GADD45G, MRPL24, CSNK1D, TIA1, E4F1, MARS1, HSPH1, WSB2,
WSCD2, MYL4, PDE4B, SYT2, TOLLIP, UGT2B11, SLC26A9, ORAI3, MAP1A, NACAD, CPT1C, ATP6V0C, ERRFI1, SPRING1, ZNF574, ACSL6, SEC16A, LMTK1, PPME1, AMY2A, SNTG1, MTX1, TRIM67, TMEM143, OPRM1,
SPAG9, RABL6, RHOA, SLC6A1, NWD2, TMEM121B, CEP164, SIRT7, PCNX3, PKD1, DDX12P, SOCS1, SYT11, TCF4, CAMK4, PTX3, OR4A4P, ATP1A3, SNHG11, KIAA1614, NAT14, CBX6, H6PD, CDK4, SLC3A2,
HDAC5, RNASE6, SEC14L1, KIT, LRRC38, GSTA5, PLA2G6, RAB27B, ADAM11, ASPNAT, IQSEC1, OAZ1, BCL7A, IRGM, DVL2, NEFH, TTYH1, EPHA10, CYB5R2, GMPPB, KCTD2, TTBK1, USP22, ADGRB1, PTGES2,
TPRA1, CDK9, H3-5, GATD1, LENG9, ARID3A, GREB1, GSPT1, GRIN1, EVPL, KMT2E, UNC119, TRMT112, ZIC5, UGT2B15, PITPNM3, SP110, YJU2, TMEM151B, H4C13, DDX39B, EIF4A1, MED31, UNC13A, LRFN4,
FADS6, ASCL1, DLG4, KIF1A, HAVCR1, RFC5, SLC36A1, GAD2, DPP9, FLT3, PENK, MEG3, RPH3A, ZNF48, MAPK9, H4C6, ZCCHC14, OR4A47, CBX4, CORO1C, WNK2, LMNB2, IFT46, MTRFR, LAMTOR4,
GFOD1, RAI1, LMF1, NUDT18, NKIRAS2, GAPDH, ARHGAP27, THG1L, SRSF1, MXI1, TLNRD1, BAX, CDCA3, CHRM4, PIAS4, TNRC6C, ABCC5, KCNQ1OT1, H4C14, HES7, MCM7, PPP1CC, HADH, SLC35E2A, BCL2L13,
GLMP, ARID1A, PGLS, UGT2B17, VEGFA, SAFB2, PPP1R16B, EPHB2, EME2, H4C2, CREBBP, TXN2, LYNX1, SEC24A, MIMS2, RPS18, H4C12, KIF21B, CHERP, TP53I13, HEXIM1, MAST1, B4GAT1, SLC32A1, DST,
SETD5, LRRC26, ZNF260, OR10A5, SHANK3, MAPK8IP2, PURB, TBC1D24, CNST, HSF1, AARS1, VWDE, RAB26, RNF41, PTPN5, MOB1B, DND1, OR2Y1, MATK, ENO2, ZBTB4, SPIC, SLC35E2B, HIF3A, PAX2,
GPR139, BOLA2B, OR10A2, PSD2, SLC9D1, SCN8A, SOX12, SRA1, SYT7, SHC4, MED24, METTL23, SHC1, MT-CO2, DNAJC6, DDX11L8, NTSR2, PMF1, GSTA1, UQCRQ, MPP3, PFKL, SLC43A2, TRAF7, TFE3,
BRD2, SHANK1, LRP1, XPO6, HIVEP3, DNPEP, PGD, RHOU, ASB6, RELL2, PHPT1, PARM1, CIAO3, NUDT16L1, RAB3A, GRIK3, RDH13, SHISA7, CCNT1, GRIN2D, HPCA, AMIGO1, ARID5A, SRPK1, SEMA4G,
ASL, B3GNT9, ARFGAP1, CISH, CWC25, CSDC2, AMY1B, SLC4A10, KCTD7, LYNX1-SLURP2, KCNT1, SLC4A8, HNRNPUL2, PLIN4, OPA3, WIPF3, HAPLN4, NAV1, TOMM6, SDK2, DERL2, TSPO2, LRRC14, NPTX1, ATP5MC1,
MAN2A2, NOTCH3, RSAD1, H4C9, IQCE, SFXN5, PLEKHA6, FBXL8, BAD, SCRT2, H4C3, NAIF1, KIAA1217, AIP, TXLNA, SUGP2, FLG2, THA1P, SSH2, MAMSTR, CACNB3, MAPK14, PACSIN1, ZMYND8, H4C5,
DOT1L, CFAP410, SKOR1, MCMBP, SLA, H4C4, IL4R, GOLGA2, AKT1S1, DPF1, ZNRD2, BOLA2, OGDH, NT5M, CHCHD10, DBP, JMJD1C, TRPC4AP, APC2, ZER1, BCAT2, CYTH3, H4C16, TAOK2, HSPA8,
H4C8, KLHL35, SYT17, GPR179, SF1, KLC2, ZFTA, FAM222B, UBIAD1, KCNA2, SEC23IP, ENKD1, BTBD2, DIRAS1, DCAF7, RRP1B, GLRX5, PMF1-BGLAP, RIMS1, CIART, SHARPIN, CFAP184, CHDH, MUS81, MMP14,
SBK1, DGKE, VAV2, MTSS2, CYP2J2, ADNP, ANAPC11, SLC15A3, ZNF668, ATP5F1D, KANK3, KDM5B, IQSEC3, PHF24, ZNF771, PIK3CD, MSL1, NTN1, PMM1, RASA4B, INO80E, ANKRD13A, RBM6, CBARP, GIT2,
JUP, TCHP, CCNT2, PSMB10, GRIK5, ZNF316, UGT2B10, OR52N4, GSTA3, FOSB, XKR5, SRC, ITGBL1, TMTC1, PPFIA3, PRPF19, NUCLEOLIN, HAX1, TSLIG3C, CLK3, UGT2B28, ARL16, TBC1D17, UBE3A, GPR107,
MAPK1, RANBP3, FAM219B, APH1A, ALDOC, THRAP3
